Gene set: SR-1664
Species: Homo sapiens
Database: Enrichr library LINCS L1000 Chem Pert Consensus Sigs
Set type: genes differentially expressed after treatment with a drug or compound
Resource: https://maayanlab.cloud/sigcom-lincs/#/Download

Up-regulated or higher (247):
EFHD2 DUSP6 CHRDL1 CDH1 CBX1 LTF IRF8 CLNS1A GATM TAX1BP3 PBX3 CYP1B1 CXCL11 CCR7 SHMT2 TMEM176A OSBPL10 ZNF331 MS4A3 SLC19A2 BICC1 CRYAB NDRG1 SERPINA1 CREB3L2
KYAT3 PNMA8A GSTA1 LCK PTN LGALS1 CCR2 HSPA8 PCK2 CALML4 XPOT FCER2 ARG2 RBM34 GSDME CORO1C TMEM267 LYST RSF1 TFCP2 G0S2 CXCL9 CH25H GAB2 HMGCS1
MNDA MAP3K5 ARMCX2 PRKCB PDE4A ID4 WNT5B MMP12 REG1A IRF4 NFATC3 TNC HAPLN1 DNA2 CFD EMC2 ANPEP TCN1 NR3C1 ACOT7 SLC37A4 ADCY7 JCHAIN CLEC10A ELF5
ZNF22 SIRPA PHACTR2 IFI16 CDC42EP3 SERPING1 TMEM176B ALDOB KRT17 LCP1 CD1D ANK2 LAP3 KCTD12 RARRES1 CHI3L1 GALNT3 SLC39A4 PAK1 REG3A NFASC UVRAG LEPR PDZK1IP1 CCN2
PCP4 CALCA PTGIS THAP12 CHD7 CLC ID1 PRDX2 COL4A3 KDELR3 PNMA1 HOMER1 CASP1 MGAM CALD1 CXCL13 RNF128 PDGFRA ASS1 TFF1 KCNJ16 IPO5 POSTN OBSL1 NELL2
NTS SST FOXF1 NACC2 ASXL2 KCTD14 HLA-DPA1 IGFBP6 KRT81 ADO MAMLD1 CD48 LAMC2 TMEM47 RNASE6 PGAM1 KRT19 SLC7A5 YBX3 FLNA SNRPA EEF1D DPYSL2 EPB41L3 MTMR11
AOC1 CDK5RAP3 FHOD3 SKP2 SLC7A7 TPM2 SERPINE2 ATP6V1B2 AZU1 TYMP PIK3CD RPL36AL FADD DCUN1D4 FMO2 OLFM4 TRAPPC3 HLA-DPB1 DDR2 RARRES2 TUBB6 PHLDA1 NR2F1 EGR2 PRKCA
CHAC1 GREM1 GATA6 KLHL21 DAAM2 DSE RAB2A ACAT2 GCA STK26 COL4A5 CD8A SAV1 OSBPL8 ZNF107 NES SORD SGMS1 TCF21 ACE2 TIMM9 REG1B FTO FGF2 COL14A1
CA2 ARHGAP44 SOX9 SMCO4 FGL2 DROSHA CEP170 EDNRB CETN2 PID1 CDK14 HEPH STON1 SYNM TNS1 LRRC59 GMPR2 SLC6A8 CTSZ MFAP4 ARHGAP19 PSAT1 ANXA5 ASNS PHGDH
TPSB2 RAD51AP1 CSTF2T SLC67A1 MOCOS TAOK3 PAFAH1B1 CDH3 LY96 CXCL10 FOXF2 KRT18 HMG20B SMC1A AAMDC LGALS2 UAP1 TRIB3 CPA3 PAPSS1 GRAMD1B BEX4

Down-regulated or lower (242):
ABCA12, ABCG2, ABHD6, ABLIM1, ACKR3, ADCY1, ADGRF5, ADRB2, AKAP1, AKR1B10, AKR1C1, AKR1C2, AKR1C3, ALDH3A1, ALOX15B, AMIGO2, ANGPTL2, AOPEP, AQP1, AQP3, AQP4, ARG1, ASPN, ATP6V1G1, BAALC,
BAG1, BCHE, BCL2L1, BCL3, BFAR, BPHL, BRD2, C1QTNF3, CA12, CALML5, CASP10, CASP2, CCNL1, CD34, CEMIP, CLDN4, CLEC2B, CLU, CNOT7, COL3A1, COLEC12, CP, CPM, CRIP1, CRK,
CSGALNACT1, CTSA, CTSD, CTSS, CYB5A, CYB5R1, CYP1A1, CYP1A2, DIO2, DLC1, DLK1, DLX5, DNAJA3, DSC1, DSG1, ECE1, EDN3, EFNA1, EFNB2, EHD2, EIF5A, ELK3, ELOVL2, EMC3, EMX2,
ENPP1, EPHA4, EPS8, ERAP1, ERG, ERGIC2, ESR1, F2RL1, FAM234B, FCGBP, FOXO1, GADD45B, GADD45G, GAP43, GBE1, GFAP, GJA1, GLTP, GNAO1, GNAS, GUCY1A1, GUSB, HAL, HLA-B, HLA-E,
HNRNPL, HOPX, HPGD, HPGDS, HSPG2, HTRA1, IARS2, IER5, IFI27, IFI6, IFRD2, IPO13, JUN, JUP, KLF5, KLHL24, KLK5, KRT1, KRT2, KYNU, LAMA4, LAMP5, LCE2B, LIMS1, LMO3,
LOXL2, LPAR1, LRIG1, LRRC17, LYPLA1, MAGT1, MAOA, MAP7, MEOX2, MGLL, MMP11, MOXD1, MRPS16, MSLN, MSX1, MTUS1, NFAT5, NLRP2, NMU, NNMT, NPR3, NR1D2, NRN1, NUAK1, NUTF2,
NVL, OLFML2A, OPHN1, PALMD, PCMTD2, PDLIM3, PI3, PIGT, PIK3C2B, PLEKHA1, PLP1, PLPPR4, PLS3, PPP1R15A, PPP3R1, PRKRIP1, PRMT1, PRPF4, PSD3, PSMA7, PTCH1, PTGES, RAB5IF, RAD23B, RAPGEF2,
RASGRP1, RBFOX1, RELB, RETREG1, REV3L, REXO2, RGS16, RHOB, RNASE1, RPN2, SAT1, SCD5, SCEL, SCGB1D2, SCGB2A1, SELENOP, SELENOW, SERF2, SERPINB2, SFN, SHB, SLC1A1, SLC1A3, SLC26A2, SLC35A5,
SLC39A8, SLCO3A1, SLPI, SMAD1, SMPDL3A, SNAP25, SPARCL1, SPINK2, SPINK5, SPP1, SPRR1B, SPRY1, SRPX2, STOM, SWAP70, SYNGR2, SYT1, TBC1D9, TCF4, TCIM, TFPI, TFPI2, TFR2, TIMM8B, TMA7,
TMSB15A, TNFSF4, TNIP1, TREM1, TRH, TRIM16, TSPAN7, TTC9, TUBB2A, TXN, TYRP1, VSNL1, VWF, ZBTB16, ZBTB38, ZMYND8, ZNF281
